Organism: Mus musculus
Source: Enrichr library Drug Perturbations from GEO
Set type: genes differentially expressed after treatment with a drug or compound
Resource: http://www.ncbi.nlm.nih.gov/geo/

Up-regulated or higher (225):
1200007C13Rik, 1700001G11Rik, 1700072H12Rik, 1810019D21Rik, 2010002M09Rik, 2310029O18Rik, 4833427F10Rik, 4930426D05Rik, 4930519D14Rik, 4930527J03Rik, 4930529K09Rik, 4930553P18Rik, 4930577N17Rik, 4930578I07Rik, 4930588J15Rik, 4933406P04Rik, 4933424G05Rik, 4933439N14Rik, 5330427O13Rik, 5430402P08Rik, 8030474K03Rik, 9230110K08Rik, 9530006C21Rik, 9930017N22Rik, A530088E08Rik,
Acrv1, Adipoq, Ahsg, AI413759, AI853106, Hap1, Apoc4, Arg1, AU015836, AU018091, AU040972, BC051142, Bmp4, Bmper, Bpifa1, Bpifb1, C130026L21Rik, C79242, C9, Ca3, Cacna1f, Casd1, Casp8, Ccdc162, Ccn5,
Cd38, Cd79b, Cdk1, Cenpm, Cfd, Ckap2, Clca1, Cldn10, Clec11a, Clrn3, Cngb1, Col1a1, Col3a1, Ctsw, Cxcr3, Cyp26b1, Cyp2e1, D130017N08Rik, D5Ertd422e, Dach1, Dars1, Dlx6os2, E330017L17Rik, Efhd1, Eln,
Emcn, Eprn, Fam131c, Fbxo16, Fbxw16, Fcgbp, Frem1, Fshr, Gabrg3, Gbp4, Gdf1, Gdf11, Gfi1b, Glrp1, Gm10627, Gm12843, Gm13075, Gm14419, Gm15270, Gm15622, Gm3579, Gm4285, Gm5879, Gm7536, Gm9933,
Gpr15lg, Guca2b, H2-Eb2, Hdac8, Hoxc4, Hpgd, Hspa1a, Hspa1b, Hspb3, Igf1, Igh-VJ558, Igk-V21, Igkj1, Igkv12-46, Igkv15-103, Igkv8-30, Igkv9-120, Il18bp, Il2rb, Inhbb, Itga8, Jchain, Klhl42, Klrk1, Kpna7,
Krt4, Krt81, Krt82, Krtap13-22, Lamc3, Lgals3bp, Lhx6, Lim2, LOC100503186, LOC100504128, LOC100504854, Loxl4, Lrfn1, Lum, Mei1, Mme, Mmp7, Mpped1, Mrgpra4, Mrgprf, Ms4a15, Muc5b, Mup7, Myl2, Ncr1,
Ngp, Ninj2, Npvf, Nsl1, Nwd1, Oaf, Olfm2, Oosp3, P2ry4, Panct2, Pcdh18, Pcdhb12, Pcdhb8, Pimreg, Pipox, Pla1a, Pla2g2c, Pon1, Prr32, Prss36, Rad1, Rasl10a, Rcor2, Reg3g, Retn,
Retnla, Rhd, Rmi2, Rnf208, Scarna13, Scgb3a1, Sema3e, Serinc1, Serpina3g, Serpina3n, Slc13a2, Slc24a4, Slc26a5, Slc31a2, Slc37a2, Slc6a14, Smoc1, Smurf2, Snx22, Sod3, Sox18, Spib, Spmip4, Sprr2a1, Sprr3,
Sstr5, Stac2, Stk32a, Syt12, Syt8, Tcl1b3, Tff1, Tff2, Thrsp, Tlr9, Tmc8, Tmem121b, Tmem45b, Tmem54, Tnc, Tnfrsf4, Twsg1, Ucn, Upk3a, Vcl, Vmn1r90, Vsig10l, Zbtb45, Zfp541, Zglp1

Down-regulated or lower (375):
1700012D01Rik, 2010320M18Rik, 2310040G07Rik, 2610027H17Rik, 2610306M01Rik, 2700079J08Rik, 2810037O22Rik, 3110001I22RIK, 3830403N18Rik, 4631423B10Rik, 4930486L24Rik, 4932441J04Rik, 4933428M09Rik, 5330406M23Rik, 5830411K21RIK, 5830428M24Rik, 5830444B04Rik, 5930427L02Rik, 5930433N17Rik, 6430548M08Rik, 6720462K09Rik, 6720475J19Rik, 7530414M10Rik, 9130008F23Rik, 9130015G15Rik,
9530053H05Rik, 9630009C16, A130071D04Rik, A430081F14RIK, A930004J17Rik, AA409587, AA415038, Aass, Acod1, Acta1, Actc1dt, Actn2, Actn3, Ada, Adam6b, Adh6-ps1, Ago2, AI839979, Alox15, Ampd1, Apoc1, Arg2, Arhgef37, Armcx5, Arrdc2,
Asb5, Asprv1, Atf3, Atp2a1, Atp2b1, AW046287, B230213L16Rik, B230303A05Rik, B830007D08Rik, B930025B16Rik, Bach1, Bach2, Bambi-ps1, Bbs1, Bend3, Brd2, Bst1, C130050O18Rik, C230007H23Rik, C430003N24Rik, C80425, Calcb, Camk1d, Camk2n2, Casq1,
Ccdc120, Ccdc14, Ccdc25, Ccl17, Ccl3, Ccnj, Ccr1, Ccr2, Cd163, Cd177, Cd209a, Cd300lf, Cd5l, Cdkn1a, Cdkn1b, Celf4, Cenph, Ces1f, Cfp, Chd4, Chd7, Chgb, Chic2, Ckmt2, Cldn11,
Clec2d, Clec4d, Clec4e, Cmip, Cnr2, Coxfa4l3, Csf3r, Csrnp1, Ctnnd2, Ctsg, Cxcl1, Cxcl13, Cxcl2, Cxcr2, D030029J20Rik, D130043K22Rik, D14Ertd16e, D17Ertd165e, Dab2ip, Dbt, Dck, Dct, Ddx6, Dhx35, Diaph2,
Dmxl2, Dnajb14, Dppa3, Dusp26, E2f2, Edn1, Elfn1, Emilin2, Eno2, Hlf, Epop, Esf1, F10, F13a1, F5, Fam107a, Fam221a, Fam81a, Fbxl18, Fbxo32, Fbxo33, Fcna, Fgf18, Fibcd1, Flt3l,
Fosb, Foxp1, Fpr2, Fst, Galnt15, Gan, Gdpd1, Gimap5, Glis3, Gm17586, GM19586, GM19729, Gm4640, Golga4, Gp5, Gpr35, Gpsm1, Guca1a, H2-Q10, H3c15, Has1, Heg1, Hk2, Hoxb8, Icam4,
Ier3, Ifitm1, Ifitm6, Igf2bp2, Il1b, Il1r2, Il6ra, Iqank1, Iqgap2, Irs2, Itga6, Itgam, Itgb1bp2, Itih3, Junb, Kcne3, Kcnj15, Kdelr1, Klf15, Klf9, Klhl29, Klra17, Kmt2c, Ldb2, Lmod3,
LOC100038947, LOC100504348, LOC101056043, LOC102633824, LOC106740, LOC552902, LOC552908, LOC553096, LOC73899, Lrrn4, Lrg1, Lrrc74b, Lrrc75b, Lst1, Ltb4r1, Ltf, Macroh2a1, Magef1, Map3k5, Map3k6, Map3k8, Max, Mcemp1, Mcf2l, Mfsd2a,
Midn, Mier3, Mindy4, Mkrn3, Mlana, Mmp14, Mmp8, Mmp9, Mrgpra2a, Ms4a4c, Ms4a6c, Ms4a6d, Mss51, Mxd1, Mybpc2, Myh1, Myh2, Myh4, Myl1, Mylpf, Myom1, Myom2, Myot, Nap1l2, Nap1l5,
Ncdn, Ndufaf5, Neb, Nefl, Nefm, Nfe2, Nfil3, Nfkbid, Nhlrc1, Nlk, Nlrp12, Nnat, Nop58, Npm3-ps1, Npr3, Nts, Ofd1, Otx1, P2ry10, Padi4, Pard3, Parp4, Pcsk1n, Pdap1, Pdk4,
Pdpr, Peli2, Per1, Pfkfb1, Pgam2, Pglyrp1, Phactr1, Phyhd1, Pim1, Pirb, Pkib, Plcd3, Plin5, Plk3, Plp1, Pnliprp1, Ppp1r14c, Ppp1r3b, Ppp1r3d, Pram1, Mbp, Prg4, Prkag2os1, Prr15l, Prr5l,
Prtn3, Ptprr, Pvalb, Rab20, Rasgrp4, Rbm20, Resf1, Resp18, Rgcc, Rhpn2, Rnf125, Rraga, Rsf1, Saa3, Samd12, Scg2, Scg5, Scrib, Serpinb1b, Serpinb2, Setd5, Sirt3, Skic2, Slamf7, Slc16a3,
Gda, Slc28a2, Slfn3, Slfn4, Smpx, Snap25, Sntb2, Spag17, Sphk1, Spr, Stfa2l1, Stk11ip, Stmn3, Taf5, Tectb, Tent5b, Thoc2, Tlr13, Tmem130, Tmem252, Tmem40, Tnfsf9, Tnnc1, Tnnc2, Tnni2,
Tnnt3, Trarg1, Trem1, Trem3, Trim10, Trim30b, Trim54, Trpm4, Tslp, Ubash3b, Uggt2, Usp2, Vwa2, Was, Wfdc17, Wfdc18, Wfdc21, Xpnpep3, Zbed6, Zbtb16, Zc3h12d, Zcchc10, Zfp11, Zfp41, Zfp871

Gene set: SODIUM ARSENITE 443495 mouse GSE11056 sample 3357
Study: GSE11056
